CPC011 VCAP 6H-bifemelane hydrochloride-10.0
Homo sapiens, Enrichr library LINCS L1000 Chem Pert

Set type: genes differentially expressed after treatment with a drug or compound
Resource: https://clue.io/

Up-regulated or higher (46):
- AAGAB (alpha and gamma adaptin binding protein)
- ABL1 (ABL proto-oncogene 1, non-receptor tyrosine kinase)
- ADH5 (alcohol dehydrogenase 5 (class III), chi polypeptide)
- AGK (acylglycerol kinase)
- AMDHD2 (amidohydrolase domain containing 2)
- ARHGAP28 (Rho GTPase activating protein 28)
- ARID5B (AT-rich interaction domain 5B)
- ASPHD1 (aspartate beta-hydroxylase domain containing 1)
- ATP11B (ATPase phospholipid transporting 11B (putative))
- ATP2C1 (ATPase secretory pathway Ca2+ transporting 1)
- BATF (basic leucine zipper ATF-like transcription factor)
- BIN1 (bridging integrator 1)
- BMP7 (bone morphogenetic protein 7)
- CA12 (carbonic anhydrase 12)
- CASQ2 (calsequestrin 2)
- CFAP45 (cilia and flagella associated protein 45)
- CHRDL1 (chordin like 1)
- CLPX (caseinolytic mitochondrial matrix peptidase chaperone subunit X)
- CYTH1 (cytohesin 1)
- DICER1 (dicer 1, ribonuclease III)
- DNAJC4 (DnaJ heat shock protein family (Hsp40) member C4)
- DSG2 (desmoglein 2)
- EPS15 (epidermal growth factor receptor pathway substrate 15)
- FRZB (frizzled related protein)
- GPR161 (G protein-coupled receptor 161)
- HSP90B1 (heat shock protein 90 beta family member 1)
- HSPG2 (heparan sulfate proteoglycan 2)
- IDH3A (isocitrate dehydrogenase (NAD(+)) 3 catalytic subunit alpha)
- ISG20L2 (interferon stimulated exonuclease gene 20 like 2)
- ITPR1 (inositol 1,4,5-trisphosphate receptor type 1)
- KRT19P2 (keratin 19 pseudogene 2)
- NAXD (NAD(P)HX dehydratase)
- NOL3 (nucleolar protein 3)
- NOTCH1 (notch receptor 1)
- P2RY14 (purinergic receptor P2Y14)
- PAK6 (p21 (RAC1) activated kinase 6)
- PCGF2 (polycomb group ring finger 2)
- PNMA2 (PNMA family member 2)
- QKI (QKI, KH domain containing RNA binding)
- RASGRF1 (Ras protein specific guanine nucleotide releasing factor 1)
- RBCK1 (RANBP2-type and C3HC4-type zinc finger containing 1)
- SORBS3 (sorbin and SH3 domain containing 3)
- TLE6 (TLE family member 6, subcortical maternal complex member)
- TRAPPC6A (trafficking protein particle complex subunit 6A)
- UTP25 (UTP25 small subunit processome component)
- ZNF586 (zinc finger protein 586)

Down-regulated or lower (20):
- AKT1 (AKT serine/threonine kinase 1)
- ASRGL1 (asparaginase and isoaspartyl peptidase 1)
- ASS1 (argininosuccinate synthase 1)
- BHMT2 (betaine--homocysteine S-methyltransferase 2)
- CD320 (CD320 molecule)
- CDKN2D (cyclin dependent kinase inhibitor 2D)
- COPB2 (coat protein complex I subunit beta 2)
- FBP2 (fructose-bisphosphatase 2)
- FKBP4 (FKBP prolyl isomerase 4)
- GABRR2 (gamma-aminobutyric acid type A receptor subunit rho2)
- ICAM3 (intercellular adhesion molecule 3)
- ISYNA1 (inositol-3-phosphate synthase 1)
- PLCB3 (phospholipase C beta 3)
- SMNDC1 (survival motor neuron domain containing 1)
- SPTAN1 (spectrin alpha, non-erythrocytic 1)
- SYNGR3 (synaptogyrin 3)
- WASHC3 (WASH complex subunit 3)
- ZNF148 (zinc finger protein 148)
- ZNHIT2 (zinc finger HIT-type containing 2)
- ZSCAN12 (zinc finger and SCAN domain containing 12)
